Organism: Homo sapiens
Source: Enrichr library LINCS L1000 Chem Pert
Set type: genes differentially expressed after treatment with a drug or compound
Resource: https://clue.io/

Up-regulated or higher (41):
MAF, ABCC5, GRN, CASP7, IFIT1, IRS2, TICAM1, MEF2C, ISG15, IFITM1, HMGB3, F13A1, MX2, FOXO4, CLIC5, ATP8A1, MFAP5, PLPP3, PID1, IFIT3, C14orf132, SIK1, BASP1, IFI44L, NRIP1,
ABCA8, WDTC1, IFI27, CPS1, MT1X, ERBB3, SOX4, LGMN, MYH11, BEX1, IDH2, TCF7L2, TNFSF10, KRAS, CCL8, MGST3

Down-regulated or lower (24):
ACSL3, LSM5, IPO13, PHLDA1, CRYBG1, SCGB1D2, KLK6, TGFB1, AZGP1, ODC1, CAST, UPP1, NMU, P2RX5, STK17A, CHN2, SLC20A1, PRDX2, CPE, FOSL1, MCAM, LEF1, KRT18, PHLDA2

Set: LJP009 HT29 24H-dasatinib-3.33
